Organism: Homo sapiens
Source: Harmonizome dataset LINCS L1000 CMAP CRISPR Knockout Consensus Signatures
Set type: gene perturbation
Association: gene-gene associations by differential expression of gene A following perturbation of gene B
Measurement: gene expression by L1000 assay

Increased expression (249):
HSPA1A, KRT15, GNAS, S100A8, CRYAB, MT1H, MGP, TM4SF1, MT1E, MT1HL1, PCNA, ZMYM2, THBS4, KRT13, KRT7, MT1X, ID3, GPRC5A, CD9, RTN2, MT1G, ID1, AKR1C2, RGCC, LPAR6,
BLTP2, FN1, TXNDC9, TNFSF10, FHL1, GALNT14, BMP2, S100A11, SLC1A1, RIN2, PLAUR, MT2A, CRABP1, TFPI2, ARHGDIB, SH3TC1, CX3CL1, MT1F, SLC2A5, KCNJ16, ABLIM3, CD74, GRN, CYTL1, EMP1,
VAMP8, GPX3, IL1RN, DDR2, CXCL8, EIF5B, CHRDL1, BGN, GBP2, ITGA3, FOLR1, FABP7, PGGHG, FHOD3, PDLIM4, RBM34, AKR1C1, CDC42, ENAH, KCTD12, TRPS1, CTSB, MIR22HG, ARPC1B, NEDD9,
SPRR3, DSTN, ARMCX1, HSPB8, NTRK2, HTRA1, GTF3A, SERPINA3, PRKCA, ARG2, LIMCH1, TMEM100, EHD2, BAG3, TNFRSF21, RCBTB2, KRT5, LGALS3, CDC123, LCP1, C3, AMH, MYBPC1, SLCO3A1, ANXA2P2,
MSLN, MT1M, BTF3P11, GPNMB, IKBKE, HGF, AQP3, KRT17, DHCR24, PTHLH, PELI1, SLC16A4, TNC, ZBED2, LYZ, TMEM243, MS4A3, MCAM, BHLHE41, MAOA, CRABP2, SERPINB5, CHI3L2, ALOX15B, SCPEP1,
TOB1, ALOX5, LTF, MAL, NFIB, SCEL, S100A2, TIMP4, CCL20, TUBA4A, PMEPA1, NRIP3, CRYBG1, ALPK3, SNRPB2, F3, EPHA2, RELB, RGS5, ARMCX2, SCD, ADIRF, PDE8B, PKIA, NEU1,
SLC18A1, EFEMP1, S100A10, SPOCK1, ACAN, PLCB1, FGFBP1, LAMB3, RAB13, RGS13, KRT14, PRODH, CAPG, HSPB1, NMB, NDRG4, MNAT1, MET, ELK3, TCIM, CXCL6, HMOX1, RFTN1, SIRPA, RRAS,
COPS7A, ANOS1, FOSB, NPTX2, LBH, BHMT2, SH3BGRL3, GRK5, FABP3, PSAP, GABRE, TNNC1, SQLE, RHBDF1, P3H2, HNRNPA0, TPM2, HMGA1, S100A9, GDI2, YWHAE, NNMT, BRINP1, MVP, ACAT2,
MBD2, PEG10, RAB4A, CXCL5, LTBP2, IFRD2, UBE2L6, SIGLEC15, DNAJB4, TRIM29, SCGB1A1, CFI, GPX4, ARMCX3, NOL3, PDE4B, CYP4B1, PLPPR1, GPX1, MIA, THBD, NR1H2, IL27RA, SFTPD, LTB,
PABPC3, ZNF281, NME1, MRPL57, EIF4A1, DKK3, SLC47A1, RETSAT, EPS8L2, AICDA, LAPTM4A, EHD3, FBP1, CAVIN3, PKM, ARMCX6, TM6SF1, CALCRL, NRCAM, BRINP3, SCN3A, TIMP3, TALDO1, ANXA2

Decreased expression (249):
MAP7, WT1, CA2, GCH1, TMEM176B, CYFIP2, ARG1, MAGEA3, ENC1, IL2RB, HMGCS2, MBL2, SELENOP, TOX3, NID2, GATA6, COL3A1, HPGD, VDAC1, PRF1, HOXB6, TFF3, SLC27A2, HSPA2, DIPK1A,
PKP2, CXCL11, STK10, MARCKS, CD99, GATM, COBL, CXCL10, ADO, AGR2, F2RL1, MYRF, RNASE1, CXCR4, EHF, CCR7, TCTA, IQGAP2, XK, PLAGL1, IDO1, RBL2, TMEM176A, PROM1, SORL1,
GZMA, EPB41L4B, ANO1, UBE3C, ITGA4, FZD5, SYT1, DSP, UGT2B15, OLFM4, EFNB2, UGT2B17, PCSK6, SHTN1, NKG7, RABGAP1L, ETS2, ZKSCAN1, FAM3C, ADARB1, TMEM38B, F13A1, G3BP1, TUBB2A, CPVL,
PPP3CA, ALDH5A1, GUCY1A1, CAMKK2, COL4A5, DUSP6, SPAG1, RSAD2, SKP2, MICAL2, MEIS1, ENOPH1, SERPINE2, SLAMF7, CCL19, TXNIP, CALD1, ATP8A1, SLC39A8, TFF1, CLDN3, GOLM1, SKAP2, EZH2, CD36,
CCNG1, NCOA1, ABL1, CERS6, KRT1, PANK3, COL5A2, GLDC, SLC25A24, NUSAP1, OSTM1, RAB8A, MFAP3L, TMEM106C, MGAT2, HBD, CDC20, MPP1, PDGFRA, ATP2A3, PSAT1, SLC25A13, CHST12, RNF144A, GAPDH,
CNTNAP2, ITK, KIF1B, FOXN3, PIK3R1, COL15A1, VANGL1, ATP11B, ADH1C, SRD5A1, SRPK2, LGALS4, TDO2, NBPF10, CPA3, SGPP1, EIF3M, SPINK1, PKIG, FAM30A, CLCA1, PLS1, HAL, ALDH1A2, FNBP1,
PIP5K1B, GALNT11, LAMP3, CCL8, RASGRP1, GUCY1B1, TPD52, GAS7, MAGEA12, CROCCP2, FGFR1, ZNF91, EXPH5, ST6GALNAC2, GPR37, PAXIP1, CEACAM6, GZMB, SLC1A3, FGFR3, DYNC1H1, AMD1, ENPP4, GNAQ, PLA2G7,
UAP1, DNAJC6, PDHX, LRRC31, FBXO21, COL5A1, ACAP2, MACF1, SH3BP4, PRKCB, CRTC3, NPR3, UGDH, RYBP, SIDT2, ANKMY2, GRK6, RRM2, MYO1D, SLC4A2, KRT2, C1orf115, MORC4, BNIP3, GCG,
HCP5, EIF1B, ZBTB38, MRS2, ESRP1, LGR4, PLXNC1, TMEM268, PEG3, CD164, LTBP1, PTGER4, MYBL1, CCL13, PTCH1, LLGL2, SORD, TMEM158, HSDL2, PRC1, RPS6KA5, GAS1, GJB1, GSAP, WLS,
PRSS1, CDH11, GUSBP3, HERC5, AVL9, OVGP1, ACSM3, MTCL1, WASHC4, HOXB2, ZSCAN18, GREM1, MCOLN1, SSX1, GPR18, ANPEP, KAT2B, ARL4A, SNX10, CXCL9, ZBED1, PNMA1, CCNB1, GALNT7

Set: ADCK2
aarF domain containing kinase 2.  (NCBI Entrez Gene Database, 90956)
Link: https://ncbi.nlm.nih.gov/gene/90956
